Gene set: Ppara KO mouse GSE6864 sample 1372
Species: Mus musculus
Database: Enrichr library Gene Perturbations from GEO
Study: GSE6864
Set type: genes differentially expressed after knockdown, knockout, mutation or overexpression of the named gene
Resource: http://www.ncbi.nlm.nih.gov/geo/

Up-regulated or higher (236):
Slc25a20, Ctdsp2, Rpl12, Acadvl, Tff2, Gm12191, Gm5805, Ncoa4-ps, Rpl19, Txnip, Ptgr1, Fbp1, Rpl17-ps9, Cela2a, Fbxl3, Pck1, Itln1, Rps28, Smad4, Ero1a, Lap3, Acaa2, Hmgcs2, Slc27a2, Rdh7,
Rpl8, Eci2, Rps11, Cyp27a1, Retsat, Ctrl, Pink1, Herpud1, Cyp3a11, Igkv8-30, Rps3, Apoa1, Slc25a5, Rps15a, Rpl23, Cpb1, Noct, Gdpd3, Ephx2, Cldn7, Rps2, Slc47a1, Ace, Rpl31-ps12, Rmnd5a,
Selenop, Cubn, Rpl35a, Cyp4a10, Fabp4, Rpl11, Tmem37, Rbm3, Rpl35, Gsta1, Mrfap1, P4hb, Reg3g, Reg4, Mt1, Tfg, Hadhb, Abcg5, Rpl36, Ms4a10, Pank3, Erbb3, Rpl18, Tm4sf4, Rfk,
Rps7, Gm16409, Ezr, Cyp2j6, Cited2, Rpl37a, Rpl39, Ech1, Rpl31-ps17, Cirbp, Rps3a1, Pdk4, Eef1a1, Mapk13, Rpl17-ps10, Gm9790, Cyp3a13, Rps10, Hpgd, Dgat2, Rpl10a, Plac8, Amy2a4, Tmigd1, Akr1b7,
Ucp2, Emp1, Glud1, Cela3b, Rpl3, Lyz1, Rpl9, Clps, Pmp22, Gpt, Hsd17b4, Mgst1, Defa24, Slc13a2, Ubald2, Rps29, Por, Stard10, Cyp2d26, Acadl, Try5, Rpl21, Slc2a2, Ca4, Etfb,
Lamb3, Gpcpd1, Sycn, Mapk6, Ppp1cc, Rps20, Eps8l3, Pgrmc1, Glrx, Rpl26, Fabp2, Dmbt1, Creb3l3, Prss2, Clec2h, Fau, Prss3b, Rpl4, Rps23, Ces2a, Rps4x, Aldh3a2, Rps15, Guca2a, H3f3b,
Cyp4b1, 2010106E10Rik, Mt2, Rpl6, Cdhr5, Rps27rt, Pnliprp2, Sgk1, Hadha, Rpl7, Muc17, Abcd3, Lgals3, Ndrg1, Guca2b, Tm4sf5, Rdh9, Cel, Lgals4, Eef2, Sar1b, Gars1, Fbp2, Slc5a1, Defa5,
Slc6a8, Spink1, Gm10268, Pnliprp1, Rps5, Ace2, Rplp0, Rps18, Mertk, Phyh, Aldob, Retreg1, Rnf128, Cd302, Ctrc, Arg2, Slc7a7, Rps16-ps2, Slc37a4, Abcb1a, Rpl13, Aqp1, Rnase1, Sult1d1, Srsf5,
Fabp1, Reg3b, Akp3, Ctrb1, Anxa13, Cd36, Prap1, LOC100503055, Cdr2, Myo1d, Gk, Hint1, Rps8, Cpa1, Cela1, Pcbp2, Atl2, Rpl41, Hsd17b11, Mep1a, 1200015M12Rik, Adh1, Inpp5b, Srebf1, Mmp7,
Bpnt1, Pnlip, Myo15b, Idh1, Mttp, Klf4, Enpep, Krt18, G6pc1, Rps18-ps6, Rpl14

Down-regulated or lower (364):
2010003K11Rik, Aamdc, Abcc3, Abcg2, Abhd17a, Acp5, Acsl5, Acta2, Actb, Actg1, Actg2, Actn4, Ada, Agr2, Akr1a1, Akr1c12, Aldh1a1, Aldoa, Anxa4, Aoc1, Apob, Apoc2, Apoc3, Apol9b, Arf1,
Arfgef1, Arpc3, Arpc5, Aspa, Atp5f1a, Atp5f1b, Atp5f1c, Atp5f1d, Atp5f1e, Atp5mc1, Atp5mc3, Atp5me, Atp5mf, Atp5mj, Atp5mk, Atp5pb, Atp5pd, Atp5pf, Atp5po, AW112010, Azin1, B2m, B4galnt2, Banf1, BC031181,
BC094435, Bkgd, Bsg, Calr, Capza1, Casp6, Casp7, Cd74, Cdc42, Cdh17, Cdk2ap2, Cdkn2b, Ceacam1, Cfl1, Cgref1, Chchd10, Chchd2, Chmp5, Chordc1, Cib1, Ckb, Ckmt1, Clca1, CLCA4, Cldn15,
Cldn3, Clk1, Clrn3, Clta, Col3a1, Coro1b, Cox14, Cox20, Cox5a, Cox5b, Cox6a1, Cox6b1, Cox7a2, Coxfa4, Cps1, Creld2, Crip1, Cs, Gip, Ctnna1, Ctnnb1, Ctsc, Ctsz, Cyb5a, Cyc1,
Cyp2c65, Cyp4f16, Cystm1, Dad1, Ddc, Defa-rs10, Defa29, Defa4, Dhrs11, Dnase1, Dstn, Dusp6, Dynll1, Eef1g, Eif4a1, Eif4h, Eif5a, Emc2, Eno1b, Entpd5, Epcam, Esd, Fabp6, Fam151a, Fam3b,
Fbln1, Fcgbp, Fos, Fth1, Ftl1, Gabarap, Gapdh, Gkn1, Gkn2, Cycs, Gm11847, Gm13430, Gm16374, GM19420, GM20253, Gm3150, Gm5526, Gm6788, Gnb2, Gng5, Gpd2, Gpx1, Gpx2, Grina, Gstk1,
Gstm3, Gstp1, Gstt1, H1f2, H2-Aa, H2-Ab1, H2-Eb1, H2-T13, H2ac23, H2bc13, H2bc4, H3f3a, Hexa, Higd2a, Hkdc1, Hnrnpa2b1, Hnrnpa3, Hsbp1, Hsp90aa1, Hsp90b1, Hspa5, Hspd1, Ifi27l2b, Ifi30, Ifit1,
Ifitm2, Igh-VJ558, Igkv12-46, Igkv6-15, Igkv6-20, Igkv6-23, Irf1, Jchain, Jpt1, Kcne3, Kdelr1, Kdelr2, Krt19, Krt20, Krt8, Laptm4a, Lct, Ldha, Leap2, Lgals2, Lgals9, LOC100504949, LOC433053, Lypd8, Lypd8l,
Lyz2, Manf, Maoa, MARC2, Mdh1, Mdh2, Mgst2, Micos10, Mien1, Misp, Morf4l1-ps1, Morf4l2, Ms4a8a, Psap, Muc13, Myl6, Myl9, Mylk, Nadk, Ndufa1, Ndufa11, Ndufa13, Ndufa3, Ndufb10, Ndufb2,
Ndufb4, Ndufb5, Ndufb6, Ndufb8, Ndufb9, Ndufc1, Ndufs5, Ndufs6, Ndufs7, Ndufs8, Ndufv3, Neat1, Nedd8, Nfe2l2, Nipsnap3b, Nts, Nutf2, Oas1a, Oasl1, Oat, Oaz1, Oaz1-ps, Ogdh, Ost4, Parp12,
Pcbp1, Pcna, Pdia3, Pepd, Pfn1, Pgam1, Pgd, Ggt1, Pgk1, Pigr, Plin3, Pnp, Pnp2, Pomp, Ppia, Ppp1ca, Ppp1r14d, Prdx1, Prdx5, Prr13, Psenen, Psma3, Psmb10, Psmb4, Psmb5,
Psmb7, Psmb8, Psmb9, Psme1, Psme2, Ptges3, Ptma, Ptprc, Pycard, Ran, Reg3a, Rnf181, Rnf5, Rpl13a, Rpl7a, Rplp2, Rpn1, Rps27l, S100a10, S100g, Sacm1l, Sdcbp, Sdcbp2, Sdhb, Sec14l2,
Sec23a, Sec61b, Selenof, Selenot, Serp1, Sh3bgrl3, Skp1, Slc27a4, Slc28a2, Slc34a2, Slc39a4, Slc40a1, Slc46a1, Slc51a, Smdt1, Smpdl3a, Snx3, Xdh, Spink4, Spint2, Sprr2a1, Sprr2a2, Sptssa, Srp54a, Stap2,
Tagln, Taldo1, Tapbp, Tcim, Tff1, Tff3, Timm23, Tm6sf2, Tma7, Tmed2, Tmsb10, Tmsb4x, Tob1, Tpi1, Tpm1, Tpm4, Trim31, Tsc22d1, Tspan3, Tuba1a, Tuba1b, Tuba4a, Txn1, Ubd, Ugdh,
Ugt2b34, Ugt2b5, Upp1, Uqcr11, Uqcrb, Uqcrfs1, Vamp8, Vasp, Vcp, Vil1, Ywhae, Ywhah, Zg16, Znhit1
